Organism: Homo sapiens
Source: CM4AI KOLF21J CRISPRi Gene Perturbation Atlas, Harmonizome

Up-regulated genes (249):
CRY1, TBATA, CMTM5, LCNL1, ZFC3H1, ATP5MGL, ADAM20, IFITM10, CDKN2B, APOBEC4, HES5, CD6, ASAP1, PDAP1, ZNF277, LAMA1, PLG, REELD1, GLT6D1, SBF1, VBP1, MAGEB2, ATP6V0A4, ZFPM2, NR2F1,
KCNK15, TTC39C, NLRP9, PDE7B, TBX20, PEAK3, SAMD5, LDHAL6B, RIBC1, PDE3B, PSMB2, TMPRSS15, CFAP54, ZNF230, OR52H1, SH2D6, NTRK2, TSHZ2, OR9A4, PNLDC1, AOC1, PCDH15, ENDOU, SFTA2, SLC22A16,
NT5DC4, TLDC2, NDP, PIH1D2, OC90, GAD2, TUBB8, ALOX15, HORMAD1, ZUP1, CT55, TMEM235, BIRC7, OTC, EPOP, PNCK, RLN1, ENPP6, ERI1, ASAH1, HSPH1, SRRM2, FFAR4, SLC51B, TAS2R19,
IL9R, SYTL4, CHIC1, EFCAB9, LCN12, SLC38A12, TRAPPC14, ADAMTSL5, SNTN, QRFP, SETDB2, DGAT1, GLDC, NT5DC3, ERMN, LYPD6, C6orf58, LRRC24, NPPA, CPZ, EPHA3, C5orf46, LRRC73, OR2AG1, IRF5,
SHLD3, BDKRB1, SLC40A1, OR5B12, SERPINB8, TACC1, POSTN, IRAG1, CD300LG, LTB4R2, LBX2, ZSCAN31, TPRKB, IL2RG, CXCR5, CYP2C8, APOC4, CLEC3B, ENO4, EFCAB3, TAS1R1, CNGA3, WDFY4, NOG, GML,
C7orf57, CCN5, PPP1R14C, CFAP107, SRBD1, OR4D5, OR52K2, APOF, CAPN7, PGBDF, FAXDC2, SCNN1G, IGF2, HPR, PPP2R3C, OR52N1, FOXI2, FGF7, KLHL2, WFDC1, HHIPL2, TUBB1, RBPMS2, CHMP3, IDH1,
RPL35A, TMPPE, SNAP29, TTC22, MYO1A, APOL6, ZNF662, LRR1, STAT5B, GABRR1, TNFSF18, AANAT, SLC37A4, FBXO40, CCDC3, BRIX1, PLVAP, CBLN2, NPR3, KCNC2, PKN2, JADE1, CHI3L2, SPMIP8, AHRR,
GALNT5, NMUR1, PCDHGA2, SEC61B, MYDGF, FGF4, ZPLD1, IL36R, IRAK4, F2, ERICH3, ZNF480, TECRL, EPHA6, RO60, CNTF, NUTM2F, TEX35, CLDN14, OSR2, NGLY1, SOAT2, C1orf146, ATP13A5, CENPP,
CFAP20DC, PDILT, HMX3, PEX26, KCNJ9, XPNPEP2, PAX3, BCL2L13, GCGR, GARIN1A, INTS1, EFCC1, RGS9BP, SOHLH1, INSRR, HSPA5, LGALS2, RGS19, GOLGA6L4, LBP, DNAI7, OR8D4, SLX1A, SLC25A45, RSPH10B,
LY96, FOS, GRAPL, MINAR2, RAB11FIP2, HAUS7, TDO2, CCDC166, LRRC31, IRX4, TEKT5, IL23R, NAA11, OR11A1, ASPA, MUC22, PCDHB9, C6, TMED6, CRH, TVP23B, TMPRSS6, SMTNL1, DUSP22

Silenced gene: TXNRD1
